Gene set: BD-90-DK64_1uM
Species: Homo sapiens
Database: Harmonizome dataset NIBR DRUG-seq U2OS MoA Box Gene Expression Profiles
Description: Dose=1uM, A-366, EHMT1/2 inhibitor targeting EHMT2, EHMT1 (Novartis, 76285486)
Link: https://pubchem.ncbi.nlm.nih.gov/compound/76285486
Set type: drug perturbation
Association: gene-drug perturbation associations by differential expression of gene following drug perturbation
Measurement: gene expression by RNA-seq

Increased expression (12):
ATP6V0B, CRYAB, MT2A, RPL28, CYP4F3, FAU, PCBD1, RPL13A, RPL10A, HDAC5, RPL15, TIMP1

Decreased expression (14):
- AP1B1 (adaptor related protein complex 1 subunit beta 1)
- REXO4 (RNA exonuclease 4)
- TMSB4X (thymosin beta 4 X-linked)
- GNPDA1 (glucosamine-6-phosphate deaminase 1)
- HNRNPA2B1 (heterogeneous nuclear ribonucleoprotein A2/B1)
- TMEM150A (transmembrane protein 150A)
- TUBB2B (tubulin beta 2B class IIb)
- TPM1 (tropomyosin 1)
- EIF3B (eukaryotic translation initiation factor 3 subunit B)
- PRAME (PRAME nuclear receptor transcriptional regulator)
- CRABP2 (cellular retinoic acid binding protein 2)
- ACTG1 (actin gamma 1)
- DNAJC5 (DnaJ heat shock protein family (Hsp40) member C5)
- MTHFD1 (methylenetetrahydrofolate dehydrogenase, cyclohydrolase and formyltetrahydrofolate synthetase 1)
